Organism: Homo sapiens
Source: Harmonizome dataset CM4AI KOLF21J CRISPRi Gene Perturbation Atlas
Set type: gene perturbation
Association: gene-gene perturbation associations by differential expression of gene A following perturbation of gene B
Measurement: gene expression by RNA-seq

Increased expression (289):
CAMK2A, GRHL3, PROZ, PPM1D, FAM131C, ANXA8, ZFP91, LANCL3, SYTL5, ZNF536, CCDC184, ESRRB, ADH1A, TIGD6, GABRA1, C9orf57, CH25H, UFSP1, MYL7, PCDHGB1, SYT5, PCDHB9, PCDH19, FAM167B, ADAMTS18,
CD38, MBLAC1, ZBTB42, GABRA4, GABRA6, TM4SF4, SLC16A11, CILP, TMEM176B, CRB1, HES4, DPEP2, CLEC19A, SLC16A6, OLIG2, C6orf52, ASB12, PECAM1, TMEM128, PRG4, CLCN1, SPINK14, MUC22, MMP20, IL2RB,
LGALS9, HLA-DPA1, ATG4A, RPEL1, SPACA4, NUDT18, MEIKIN, CRIP1, RFPL2, SLC5A11, SUSD2, BIRC7, CXCL2, DRP2, CA4, ADAMTSL5, GSG1, BSX, LRRC10B, KHDC3L, OIT3, SPINK6, SPMIP11, TMEM40, RAB36,
FCMR, C15orf62, HTR3B, LGSN, PLB1, NR0B1, S100B, KCNT1, TBC1D3B, ZNF257, IQCF3, AVPR1B, LOC114841035, SPATA31H1, LY6S, SPMIP3, CFAP299, SEPTIN12, TAFA3, JAML, MATCAP2, ALPG, PHF24, ZAR1, TLR9,
FLT3LG, GAST, HMGCLL1, ELF4, IL4I1, CSRP3, MYO7B, NR1H4, SLC6A1, CUL4B, SLC5A7, AKR7L, AKAP14, ZNF492, FOXQ1, FAM90A26, ERVFRD-1, PCDHB14, PCDHA7, PCDHA2, RS1, LOC390937, DNAI2, DDX43, ZNF98,
SRL, TSSK4, LRTM3, SPINK4, RTP1, TNR, PLGLB2, XK, PTGDS, MAB21L2, SULT2A1, GOLGA6D, TMED6, PRM1, P2RX2, AMER3, CD8A, APOL6, FGF18, CFAP47, POTEI, ROM1, CMPK2, KLK6, ZMYND15,
KRT15, ARR3, HAMP, MRLN, AQP4, PIH1D2, KLHL6, OR56A3, CERKL, RSAD2, AKR1B15, KRT17, TBPL2, DES, DUOX2, CLEC7A, GP1BA, ITGBL1, KCNK7, TUBAL3, SLC28A1, IL10RA, PLA2G2F, OR8J1, LKAAEAR1,
NRGN, GPR149, LPA, RIBC1, NUDT21, GPRC6A, TMEM255A, TMEM132C, CYP4A22, LRRC24, SGCG, BTBD19, DHRS2, MEIG1, SLC17A2, OR14A2, LSMEM1, DMRT3, AMDHD1, PRH2, TAGAP, SCNN1B, GPRC5A, TMEM215, STOML3,
MYOZ2, NNMT, NLRP3, HIGD2B, WNT8B, GABRG1, MGARP, AKR1C1, SF3B5, POLA2, IFT25, SNRPB2, ACAN, SHD, DNHD1, RPS27L, MID1, LAIR1, COX4I1, RBL1, NLRP10, TRIM3, GRIP2, PCYT1A, SSR1,
STX12, SCLY, PCDHB13, F10, MAF, PARL, CDK5R1, CASP8AP2, USP6NL, UNK, SIX4, ACAT1, GEMIN4, SLC35A5, CCN2, EIF2AK4, RGL4, ORC1, CD164, ISG20, GAL, IDE, UFD1, PYGO1, STARD10,
L2HGDH, WDR43, TMEM230, RUMY4, AHR, ZCCHC14, SDCBP, POLH, GSN, PCBD2, USHBP1, GRID2IP, DRG1, UBE2G1, KDM1A, RAB40C, IFTAP, PRC1, SPATA20, NGLY1, USP1, ANKS1A, ARL8B, C6orf47, OLFML3,
MAX, TAF13, TSPAN3, C16orf54, ENPP3, ASTE1, LMAN2, PSMB2, SHB, MXRA7, MBD3, SUPT20H, SMPD4, DROSHA

Decreased expression (124):
NSUN5, MCAT, TTC21A, SLC35A1, NOMO2, ZNF296, CHRNA9, SDR42E1, NPIPB12, TRPV4, SLC12A1, ACHE, TMEM213, GPRC5D, ADRA1D, NOS2, GPER1, TUBB1, OR2A5, FNDC7, CSMD3, LCN10, DPPA3, COL15A1, NAA11,
SERPINE3, CD1D, PFKFB1, ZNF285, CA3, CMKLR1, OR2A14, GTF2A1L, PCDHA11, SYNPO, FAM209A, HSPB2, LTB4R2, DEPP1, FAM107A, MMD2, LRRC32, STRC, GLIPR1L2, PIK3C3, BUD13, NCKIPSD, GPR162, NFU1, EHBP1L1,
PAQR9, FBXW12, TSHZ2, NPIPB11, RPRM, LRRC19, SLC4A9, FBLN5, MINDY2, OCIAD1, UACA, CYP20A1, PDXK, NAMPT, ARHGEF35, POLR2M, ASB6, ZBTB12, CD59, CSTB, RASIP1, SCTR, ATPAF1, GRID1, CIART,
TSLIG3A, SPMIP6, ATL2, BCAR1, PPARA, RUNX1T1, MICOS10, DPF1, CAMLG, GALE, KLHL36, RBM34, DVL2, ANK3, PPP1R12C, KPNA3, H2BC7, IQSEC2, NLRP12, GTF3C5, DAP, CCDC117, SWSAP1, UBE2A, WDR73,
PERP, ARFGEF1, PAFAH2, DNPEP, GABRQ, CCDC141, MED18, HM13, EIF2AK3, MAPK14, SUDS3, GART, RPL7, ATP5F1B, BMS1, PTPDC1, HNRNPC, SGMS1, QRICH2, CDK4, TAOK3, PDLIM2, WNK1, MRNIP

Gene set: CEP20
centrosomal protein 20 (NCBI Entrez Gene Database, 123811)
